# NLK knockdown 96h HEPG2

Organism: Homo sapiens
Source: Enrichr library L1000 Kinase and GPCR Perturbations
Set type: genes differentially expressed after knockdown, knockout, mutation or overexpression of the named gene
Resource: https://clue.io/

Up-regulated or higher (300):
ESS2, ARSF, MTAP, PCDHB1, FOXN1, FAM110D, SLC14A2, RYK, MYCT1, KCNC1, REPS1, CACNA1C, PPARD, PCDHB8, TBCCD1, NSD3, DENND2D, GPR162, ZER1, RNF40, RAD52, CDC14A, MCPH1, UCP3, MAP3K10,
MARS1, ZSCAN12, RRP15, OR7E24, CHRNE, MIER2, GOSR2, SYNGR4, SOX21, ASTN1, GBX1, SLC12A6, PDGFB, DLEC1, KRR1, GNAT1, SLC1A4, KRT84, MAP2K5, SYP, ZNF749, DHX34, VENTXP1, RBM26, ZNF343,
OR2H2, RBPJL, PHF2, PDCD2, TBX2, RIMS2, SLC24A2, KMT5A, LINC00260, GDF15, OR7C1, AFG2B, DOC2A, CENPO, CREB1, PPP2CB, FKBPL, ECE2, SBNO1, OTUD4, HRH4, IFNA6, FASLG, DMPK, EFNA2,
POLR1F, KIAA0087, GPR173, PCDHGC3, EPS15L1, TRBC2, MGC2752, EDC3, MYOG, CPLX2, OPN1SW, HOXB8, ATG4B, GHR, SNTG2, TP73, DTX3, GPR63, TCP10L3, POFUT2, GGA1, ZNF391, LAMA1, MTMR2, NOL10,
GOLGA6A, ZNF614, FOXL1, ZZEF1, KAT2A, CDK5R1, NOP56, ZNF335, SPTBN5, LIM2, MLL4, FBXO22, H2AC15, GJC2, ANKMY1, ZNF764, CTAGE11P, TEX15, POGLUT1, OVOL2, IL4, COG7, KIF1A, IL17A, AVPR2,
CSNK1D, TMEM63A, CHML, DMWD, SH2D3C, ATP6V0A2, KCNV1, PSD, ETFB, ULK4, TP53AIP1, RABEP2, USP46, LOC100288594, CYLD, PHLDB1, ADAMTS8, RBM48, ZNF771, PHKA1, GPR25, IL23A, HCRTR1, CDK17, TIAL1,
PART1, ADAMTSL2, KDM4D, GPR135, DARS2, ZNF324B, ZNF276, ETV3, HAND2, MYF5, KIR3DX1, PYGO1, SLIT3, RCE1, AFF3, SYT12, DDX49, SYN3, MAST2, ZFP69B, LPAR4, SAA3P, KCNH1, SCN11A, AGAP2,
NPHP1, MAU2, TJAP1, MAPRE3, PHOX2A, DXO, NKAIN1, SBF1, SATB2, PLXNB3, SEC63, SEMA6C, GRIP1, ZNF576, GNL3LP1, GID4, SLC6A2, HYDIN, FBXW4P1, RNF220, TRIM46, TLX3, PPAN, WNT2B, ADAM30,
PCDHGA3, NECAB3, MUSK, RHEB, TRPV5, HMHB1, MYO9B, GET1, TAS2R8, CFAP44, GRM8, GPR22, CYP2R1, WIZ, SOX5, ETAA1, FGF12, SLC24A1, ROBO4, ZNF609, KANK3, CFAP43, SH3PXD2A, GOLGA8G, ATP1B4,
AKAP6, HES2, RNASEH1, MYCN, URB1, FEV, RBBP9, PRO2964, RANBP1, TNR, LOC257152, NFKB2, ATXN2L, KCNH4, NUDT7, IGLV6-57, VPS50, GRM7, BTRC, OR1F2P, FAM20B, GAGE1, PRB4, LY6G6E, ZNF549,
ZBP1, LOC730227, GATA3, DYRK1B, ZNF669, ATP4A, ZCCHC4, RRN3, C1orf159, EPHB4, GP6, IKZF1, MAGIX, LTB4R2, IL1B, ZNF419, HNRNPA3P1, CDKAL1, MTHFSD, SP2, TNFSF18, OR2B6, BRD7P3, LPAL2, UBXN7,
ADCYAP1R1, LZTS1, FKRP, TAOK2, EMG1, ADAT1, NDUFAF5, GPATCH3, HUNK, IL3, SFSWAP, HTR6, MTNR1A, GRM5, FLJ20712, NDOR1, ALX3, MAGEC3, GLRA1, PRDM8, MUC7, ROS1, NME1, PHF24, DRD3

Down-regulated or lower (300):
A4GNT, ABCA7, ABCD4, ABO, ACAD10, ACAP2, ACSF2, ADAMTS20, AGO4, AGPAT2, ANO2, ANP32CP, ANP32E, ARHGEF10L, ARMC7, ASMT, ATP11A, ATP2B3, ATXN7L1, BCO1, BLOC1S1, C11orf58, C1orf35, CA1, CACNA2D1,
CADPS, CALCR, CBFA2T2, CCDC106, CCDC134, CCDC85B, CCT8, CCT8L2, CD68, CEND1, CEP112, CER1, CHRNA10, CHRNA6, CHST8, CLCN2, CLEC4E, CLOCK, CLTA, CLUHP3, CMKLR1, CNTFR, CNTNAP3B, COA4, CPLANE2,
CPNE3, CPT2, CRHR2, CROCCP3, CRY2, CRYBG2, CRYGC, CTDSP1, CTNNA1, CUL4B, CYB561D2, CYLC1, CYP2U1, DAB1, DEFB126, DENND5B, DIAPH2-AS1, DKFZP434A062, DLGAP2, DNPEP, DRD2, DRICH1, DSPP, DUSP3, E2F1,
EEF1A1, EEF1G, EMILIN2, EPB41, EPB41L5, EPB42, ERP44, EVPL, FAAH, FAM13C, FAM66D, FAM76A, FBXO9, FBXW10B, FER1L4, FKBP15, FOXD2, FSHB, FSHR, GCNT4, GLRX, GNPDA1, GP5, GPR153, GRIK2,
GRIN2C, GRM1, GSTT4, HAP1, HFE, HNF1A, HPS1, HPSE2, HROB, HS3ST3B1, HTR1D, IBA57, ID2B, IDI2-AS1, IFT25, INCENP, INF2, INPP5J, IRF5, IRGC, ITGA2B, ITGB1, ITPK1, KCNA10, KCND1,
KCNK13, KIAA0509, KIF25, KIF25-AS1, KLHL22, KLHL36, KMT2D, KRT12, KRT83, KRT85, KRTAP2-4, LHX5, LILRA1, LILRB5, LINC01587, LMTK2, LMX1B, LOC100129648, LOC100131532, LOC100287483, LOC220077, LOC400084, LOC440792, LOC79999, LRRC75B,
MACROH2A1, MADD, MAGEB4, MAPK11, MAPK4, MAPK8IP1, MARCHF8, MBD2, MGAT5, MIA2, MPL, MTHFR, MUC8, NAALAD2, NAGA, NCKIPSD, NDST4, NECTIN1, NOX3, NPY4R, NRL, ONECUT1, OR5I1, OR7A10, OXA1L,
PADI4, PAPPA, PASK, PDC, PDE6A, PFDN1, PILRA, PITPNM1, PKD2L2, PLCH1, POLR2C, POU3F4, PPEF2, PPM1G, PPP2R5D, PRCP, PREX2, PRKAG2, PRPF4, PRSS22, PRY, PSG11, PSMD4, PSME1, PSPN,
PTGIR, PTPN18, PTPRJ, PTPRS, PURG, RAP2B, RASSF7, RBM34, RDH5, RGS14, RNF185, ROCK1, RPA2, RPGRIP1, RPL19, RPL21, RPL23A, RPL27, RPL3, RPL30, RPL32, RPL39, RPL41, RPL9, RPLP0,
RPLP1, RPS13, RPS18, RPS20, RPS23, RPS27, RPS27A, RPS28, RPS29, RPS3A, RPS4X, RPS6KA4, RPSA, RRP1B, S100A5, SCN5A, SECTM1, SEMA7A, SIGLEC9, SLC15A1, SLC16A8, SLC19A3, SLC22A14, SLC25A30, SLC26A6,
SLC30A4, SLC35F6, SLC5A2, SLC9A3, SLCO1A2, SMC2, SMIM2, SNX27, SPACA1, SSTR1, SSTR4, STARD8, STXBP2, STXBP5L, SUMO1, TAAR5, TAF9B, TCP10L, TLR8, TMCO1, TMEM143, TMEM80, TNFRSF8, TOP3A, TPSG1,
TPT1, TRIM10, TRPC4, TRPC7, TRPM3, TSPO2, TSPY1, TTC21B, TUB, TUBB7P, UBC, UBE2O, UBOX5, UNC119, USP29, VIPR2, VN1R1, VPS53, VTI1B, WASHC4, XPA, ZNF221, ZNF467, ZNF471, ZNF839
